Organism: Homo sapiens
Source: CM4AI KOLF21J CRISPRi Gene Perturbation Atlas, Harmonizome

Up-regulated genes (253):
A1CF, AARSD1, ABCA13, ABCA9, ABHD8, ABO, ACAN, ACD, ACSBG2, ADAM22, ADGRE5, AGR2, AHSG, AIPL1, AJM1, AK8, AKR1C2, ALAS2, ALOX15, ALX4, ANP32A, APOA1, ARF5, ASAH2, ATP10B,
ATP1A4, BLACAT1, BMX, BUD23, C11orf91, C17orf107, C19orf38, C5AR1, CALML6, CAMK1D, CAPS, CATSPER2, CATSPERD, CBX7, CCDC190, CCDC34, CCDC88C, CCL27, CCR4, CD58, CD80, CDH9, CDHR2, CFAP45, CFAP52,
CFB, CGB7, CIMAP3, CLCNKA, CNTN2, COL11A2, CPLANE2, CRISPLD1, CSTA, CTNND1, CXCL1, CXCR2, CYP1B1, DCDC2B, DCHS2, DCST1, DGAT2L6, DKK4, DMBX1, DNAH12, DNAI4, DOLK, DPPA3, DTWD1, EIF2S3B,
ELAVL3, ENDOU, EPN3, EQTN, ERVW-1, FAM228A, FAM229A, FAM43B, FAM9B, FANK1, FDX1, FDXACB1, FER1L6, FSHR, GAD2, GAL3ST2, GALNT15, GALNT5, GAPDHS, GARIN1A, GATA3, GATA4, GBX1, GDPD3, GLB1L3,
GLOD5, GLRA3, GNG5B, GNGT2, GRB10, GTF2H5, GUCY2D, H2BC1, HAMP, HARBI1, HBS1L, HBZ, HDAC7, HES3, HLA-DOB, HPR, IRF5, ITGAL, KCNE1, KIF19, KIF7, KRTAP5-11, LAD1, LAMP3, LANCL3,
LCAT, LRRC3C, LTBP2, LURAP1L, LYPD5, MAGIX, MAP3K4, MEIS2, MFNG, MGAT5B, MS4A18, MSANTD1, MYO1G, NABP1, NBEA, NCCRP1, NFE2, NOL6, NOXA1, NPAP1, NPFFR1, NPIPB9, NPNT, NTNG2, NUDT18,
OCM, OLIG1, OPRL1, OR5A2, ORC3, OXCT2, PABPC1L2B, PANO1, PARP9, PATE2, PAX5, PAX6, PCDHB9, PCDHGA3, PCDHGA4, PIGZ, PITX3, PIWIL3, PLEKHD1, PLEKHG7, PLK3, PNPLA1, POF1B, PON3, POPDC2,
PRB3, PRH2, PRIM2, PRPH2, PRR35, PTH1R, PVRIG, RAB1B, RASA4, RASGRP3, RGSL1, RHEX, RHOV, RO60, ROM1, RPSA2, S100Z, SAMD5, SAMD9, SCGN, SCN2B, SCN3A, SCNN1D, SERTAD4, SH2D7,
SIL1, SLC10A6, SLC22A7, SLC25A2, SLC2A9, SLC5A4, SLC6A20, SLC6A4, SMIM45, SOWAHD, SPARCL1, SPATA31H1, SPDYE2B, SPHKAP, SPNS3, SULT6B1, TBC1D10C, TBP, TBXA2R, TEK, TEKT5, TEX12, TF, TIMD4, TMA7,
TMEM179, TMEM236, TMEM270, TMEM31, TNFRSF10D, TNFRSF13C, TNFSF4, TNFSF9, TPBGL, TREML1, TRIM24, TRIM7, TRPC7, TTC16, TUBB8, UAP1L1, USP51, UTS2R, VWA3A, WDR87, WIPI1, WNT16, XPNPEP2, ZAR1, ZNF703,
ZNF705D, ZNF835, ZNF843

Silenced gene: RPUSD4
